Organism: Homo sapiens
Source: Enrichr library LINCS L1000 Chem Pert
Set type: genes differentially expressed after treatment with a drug or compound
Resource: https://clue.io/

Up-regulated or higher (83):
- A2M (alpha-2-macroglobulin)
- ABCA1 (ATP binding cassette subfamily A member 1)
- ABCA8 (ATP binding cassette subfamily A member 8)
- ABCC3 (ATP binding cassette subfamily C member 3)
- ADGRG2 (adhesion G protein-coupled receptor G2)
- ALDH3A2 (aldehyde dehydrogenase 3 family member A2)
- ANK3 (ankyrin 3)
- APOL1 (apolipoprotein L1)
- ASPM (assembly factor for spindle microtubules)
- ASRGL1 (asparaginase and isoaspartyl peptidase 1)
- ATP6V1D (ATPase H+ transporting V1 subunit D)
- BCL6 (BCL6 transcription repressor)
- BDH2 (3-hydroxybutyrate dehydrogenase 2)
- BEX1 (brain expressed X-linked 1)
- BST2 (bone marrow stromal cell antigen 2)
- C14orf132 (chromosome 14 open reading frame 132)
- CAMK2N1 (calcium/calmodulin dependent protein kinase II inhibitor 1)
- CASP1 (caspase 1)
- CCNB2 (cyclin B2)
- CCR1 (C-C motif chemokine receptor 1)
- CD302 (CD302 molecule)
- CD9 (CD9 molecule)
- CDC20 (cell division cycle 20)
- CDKN1A (cyclin dependent kinase inhibitor 1A)
- CEBPD (CCAAT enhancer binding protein delta)
- COL3A1 (collagen type III alpha 1 chain)
- COL4A5 (collagen type IV alpha 5 chain)
- CPVL (carboxypeptidase vitellogenic like)
- CTSK (cathepsin K)
- CYRIA (CYFIP related Rac1 interactor A)
- DDIT4 (DNA damage inducible transcript 4)
- DPYD (dihydropyrimidine dehydrogenase)
- ECH1 (enoyl-CoA hydratase 1)
- EPHX1 (epoxide hydrolase 1)
- ETV5 (ETS variant transcription factor 5)
- FABP4 (fatty acid binding protein 4)
- FBP1 (fructose-bisphosphatase 1)
- FCGRT (Fc gamma receptor and transporter)
- FTH1 (ferritin heavy chain 1)
- GABBR2 (gamma-aminobutyric acid type B receptor subunit 2)
- GASK1B (golgi associated kinase 1B)
- HMGB3 (high mobility group box 3)
- HSD17B2 (hydroxysteroid 17-beta dehydrogenase 2)
- ID1 (inhibitor of DNA binding 1)
- IFI6 (interferon alpha inducible protein 6)
- LDB2 (LIM domain binding 2)
- LITAF (lipopolysaccharide induced TNF factor)
- LMO3 (LIM domain only 3)
- MAOA (monoamine oxidase A)
- MEGF9 (multiple EGF like domains 9)
- MTSS1 (MTSS I-BAR domain containing 1)
- N4BP2L1 (NEDD4 binding protein 2 like 1)
- NR4A2 (nuclear receptor subfamily 4 group A member 2)
- OLFM1 (olfactomedin 1)
- PBX1 (PBX homeobox 1)
- PCDH17 (protocadherin 17)
- PCP4 (Purkinje cell protein 4)
- PEG3 (paternally expressed 3)
- PIP5K1B (phosphatidylinositol-4-phosphate 5-kinase type 1 beta)
- POSTN (periostin)
- PSIP1 (PC4 and SRSF1 interacting protein 1)
- PTP4A1 (protein tyrosine phosphatase 4A1)
- RAMP1 (receptor activity modifying protein 1)
- RBP1 (retinol binding protein 1)
- RCBTB2 (RCC1 and BTB domain containing protein 2)
- RGS2 (regulator of G protein signaling 2)
- RNASET2 (ribonuclease T2)
- S100A8 (S100 calcium binding protein A8)
- S100A9 (S100 calcium binding protein A9)
- SLC47A1 (solute carrier family 47 member 1)
- SLC4A4 (solute carrier family 4 member 4)
- SLPI (secretory leukocyte peptidase inhibitor)
- SNAP25 (synaptosome associated protein 25)
- ST6GALNAC2 (ST6 N-acetylgalactosaminide alpha-2,6-sialyltransferase 2)
- STOM (stomatin)
- STON1 (stonin 1)
- SULT1A1 (sulfotransferase family 1A member 1)
- TFAP2A (transcription factor AP-2 alpha)
- TLR4 (toll like receptor 4)
- TMSB15A (thymosin beta 15A)
- TMT1A (thiol methyltransferase 1A)
- TUBB4A (tubulin beta 4A class IVa)
- TXNIP (thioredoxin interacting protein)

Down-regulated or lower (77):
ABL1, ADAM12, ADGRG1, ASNS, AZGP1, BIK, CA12, CARD10, CCL2, CD24, CDK6, CFLAR, COL5A1, COL9A3, CYP1A1, CYP51A1, CYTH1, DDX21, DHCR24, DHCR7, DLX2, DPYSL3, DUSP10, EGF, EPHB2,
GADD45B, GRB10, HMGCR, HMGCS1, HOXC6, IER3, IGFBP3, IGHM, IGLV3-19, IL32, INHBA, INSIG1, JCHAIN, KLF6, LIMS1, LMCD1, LOX, LSS, MAP7, MSLN, MSMO1, MYC, NKX3-1, NRG1, P4HA2,
PDGFA, PDGFC, PDZK1IP1, PHLDA2, PRSS23, PYCR1, RRAS2, RRS1, SERPINE1, SLC39A14, SLC7A6, SOX9, SPTLC2, SQLE, STK10, SYBU, TBC1D4, TFF1, TGFB1I1, TGM2, TM4SF1, TNC, TUBB2A, TUBB6, UAP1,
VCL, ZYX

Set: LJP005 HA1E 24H-dasatinib-3.33
